Organism: Homo sapiens
Source: Enrichr library LINCS L1000 Chem Pert
Set type: genes differentially expressed after treatment with a drug or compound
Resource: https://clue.io/

Up-regulated or higher (21):
- ALCAM (activated leukocyte cell adhesion molecule)
- ANO10 (anoctamin 10)
- ATP1B1 (ATPase Na+/K+ transporting subunit beta 1)
- CAP2 (cyclase associated actin cytoskeleton regulatory protein 2)
- EPHB2 (EPH receptor B2)
- GPX3 (glutathione peroxidase 3)
- ISG15 (ISG15 ubiquitin like modifier)
- ITGA3 (integrin subunit alpha 3)
- ITGAV (integrin subunit alpha V)
- LDLR (low density lipoprotein receptor)
- MT1E (metallothionein 1E)
- MT1F (metallothionein 1F)
- MXRA5 (matrix remodeling associated 5)
- MYO6 (myosin VI)
- N4BP2L2 (NEDD4 binding protein 2 like 2)
- NPDC1 (neural proliferation, differentiation and control 1)
- PRDX2 (peroxiredoxin 2)
- QPRT (quinolinate phosphoribosyltransferase)
- SPATA20 (spermatogenesis associated 20)
- TGM2 (transglutaminase 2)
- TRIM8 (tripartite motif containing 8)

Down-regulated or lower (113):
- ANPEP (alanyl aminopeptidase, membrane)
- APOBEC3B (apolipoprotein B mRNA editing enzyme catalytic subunit 3B)
- ASF1B (anti-silencing function 1B histone chaperone)
- ASPM (assembly factor for spindle microtubules)
- ATAD2 (ATPase family AAA domain containing 2)
- AURKA (aurora kinase A)
- AURKB (aurora kinase B)
- BIRC5 (baculoviral IAP repeat containing 5)
- BUB1 (BUB1 mitotic checkpoint serine/threonine kinase)
- CCNA2 (cyclin A2)
- CCNB1 (cyclin B1)
- CCNE2 (cyclin E2)
- CD24 (CD24 molecule)
- CDC25A (cell division cycle 25A)
- CDC45 (cell division cycle 45)
- CDC6 (cell division cycle 6)
- CDC7 (cell division cycle 7)
- CDCA8 (cell division cycle associated 8)
- CDK1 (cyclin dependent kinase 1)
- CDK2 (cyclin dependent kinase 2)
- CDKN1A (cyclin dependent kinase inhibitor 1A)
- CDKN2C (cyclin dependent kinase inhibitor 2C)
- CDKN3 (cyclin dependent kinase inhibitor 3)
- CENPA (centromere protein A)
- CENPF (centromere protein F)
- CENPU (centromere protein U)
- CEP55 (centrosomal protein 55)
- CHEK1 (checkpoint kinase 1)
- DBF4 (DBF4-CDC7 kinase regulatory subunit)
- DEPDC1 (DEP domain containing 1)
- DLGAP5 (DLG associated protein 5)
- DONSON (DNA replication fork stabilization factor DONSON)
- DSCC1 (DNA replication and sister chromatid cohesion 1)
- DTL (denticleless E3 ubiquitin protein ligase adapter)
- E2F8 (E2F transcription factor 8)
- ECT2 (epithelial cell transforming 2)
- ELANE (elastase, neutrophil expressed)
- ENPP2 (ectonucleotide pyrophosphatase/phosphodiesterase 2)
- EXO1 (exonuclease 1)
- EZH2 (enhancer of zeste 2 polycomb repressive complex 2 subunit)
- FANCI (FA complementation group I)
- FBXO5 (F-box protein 5)
- FEN1 (flap structure-specific endonuclease 1)
- FOXM1 (forkhead box M1)
- GINS1 (GINS complex subunit 1)
- GINS2 (GINS complex subunit 2)
- GMNN (geminin DNA replication inhibitor)
- GTSE1 (G2 and S-phase expressed 1)
- H2AX (H2A.X variant histone)
- H4C3 (H4 clustered histone 3)
- HJURP (Holliday junction recognition protein)
- HMMR (hyaluronan mediated motility receptor)
- IKZF1 (IKAROS family zinc finger 1)
- KIF11 (kinesin family member 11)
- KIF14 (kinesin family member 14)
- KIF15 (kinesin family member 15)
- KIF20A (kinesin family member 20A)
- KIF23 (kinesin family member 23)
- KIF4A (kinesin family member 4A)
- KNTC1 (kinetochore associated 1)
- KRT14 (keratin 14)
- LIG1 (DNA ligase 1)
- LMNB1 (lamin B1)
- LTF (lactotransferrin)
- MAD2L1 (mitotic arrest deficient 2 like 1)
- MAP7 (microtubule associated protein 7)
- MCM10 (minichromosome maintenance 10 replication initiation factor)
- MCM7 (minichromosome maintenance complex component 7)
- MKI67 (marker of proliferation Ki-67)
- MSH2 (mutS homolog 2)
- MYBL1 (MYB proto-oncogene like 1)
- MYBL2 (MYB proto-oncogene like 2)
- NCAPD2 (non-SMC condensin I complex subunit D2)
- NCAPG (non-SMC condensin I complex subunit G)
- NCAPG2 (non-SMC condensin II complex subunit G2)
- NCAPH (non-SMC condensin I complex subunit H)
- NDC80 (NDC80 kinetochore complex component)
- NEK2 (NIMA related kinase 2)
- NIBAN1 (niban apoptosis regulator 1)
- NUSAP1 (nucleolar and spindle associated protein 1)
- OIP5 (Opa interacting protein 5)
- PBK (PDZ binding kinase)
- PCLAF (PCNA clamp associated factor)
- PCNA (proliferating cell nuclear antigen)
- PLK4 (polo like kinase 4)
- POLE (DNA polymerase epsilon, catalytic subunit)
- PRC1 (protein regulator of cytokinesis 1)
- PRIM1 (DNA primase subunit 1)
- RACGAP1 (Rac GTPase activating protein 1)
- RAD51AP1 (RAD51 associated protein 1)
- RFC5 (replication factor C subunit 5)
- RMI1 (RecQ mediated genome instability 1)
- RRM1 (ribonucleotide reductase catalytic subunit M1)
- RRM2 (ribonucleotide reductase regulatory subunit M2)
- RTN1 (reticulon 1)
- S100A8 (S100 calcium binding protein A8)
- S100A9 (S100 calcium binding protein A9)
- SCGB2A2 (secretoglobin family 2A member 2)
- SHCBP1 (SHC binding and spindle associated 1)
- SMC2 (structural maintenance of chromosomes 2)
- SMC4 (structural maintenance of chromosomes 4)
- SPC25 (SPC25 component of NDC80 kinetochore complex)
- STMN1 (stathmin 1)
- TACC3 (transforming acidic coiled-coil containing protein 3)
- TMPO (thymopoietin)
- TMSB15A (thymosin beta 15A)
- TOP2A (DNA topoisomerase II alpha)
- TPX2 (TPX2 microtubule nucleation factor)
- TTK (TTK protein kinase)
- UBE2C (ubiquitin conjugating enzyme E2 C)
- UBE2S (ubiquitin conjugating enzyme E2 S)
- YKT6 (YKT6 vesicular SNARE protein)
- ZWINT (ZW10 interacting kinetochore protein)

Gene set: LJP006 MDAMB231 24H-palbociclib-0.37
